Organism: Homo sapiens
Source: Harmonizome dataset LINCS L1000 CMAP CRISPR Knockout Consensus Signatures
Set type: gene perturbation
Association: gene-gene associations by differential expression of gene A following perturbation of gene B
Measurement: gene expression by L1000 assay

Increased expression (250):
RPS4Y1, SELENOP, GNAS, EIF1AY, SYNGR3, KDM5D, CASP2, MCOLN1, GGH, SNCA, MAP7, NRN1, HBB, PCSK1, FGFR3, CPVL, DNMT3A, CD99, FABP7, NPY, HNRNPL, TYRP1, LTF, RNASE6, LYZ,
VSNL1, S100A8, FOXG1, GRIA2, AGT, RPS5, MEN1, GLUL, NDN, LMO3, CRYL1, ARHGEF12, TMEM158, HBD, PLA2G2A, MRPL19, AKR7A2, CA2, F13A1, IMPA2, HOPX, AIF1, PCP4, RNASE1, COLEC12,
CXCL14, SLC6A8, CST3, GJA1, CCNB1IP1, MPP1, S100B, IFITM3, PSRC1, A2M, PIP5K1B, PLTP, CLCA1, MS4A4A, PHYH, AKR7A3, PRDX2, PRF1, GSTA4, SLC16A1, SERPINI1, SPTSSA, GPR37, CAPZB, CCNA2,
SUMO3, PAX6, CD69, CDK2AP1, PIGP, KCNE4, BCL11B, EIF5A, PRKD3, CD2, RAD23B, ESD, MUC2, GNG10, VCAM1, MT3, PRDX4, SPARC, C1QB, ASPH, LAPTM5, RBM3, EIF2S3, NPY1R, MS4A6A,
FUCA1, FABP1, DCK, STMN2, USP9Y, SNX10, EAPP, PCK2, CD84, FZD5, GAPDH, CD8A, NUTF2, ACTB, FABP5, DNASE1L3, COMMD8, H1-0, NRGN, SPINK5, ALDH1A1, ATP5PF, ARRB2, CAMK2N1, ADAM28,
AURKB, ENO2, RBBP4, UGT2B17, PLBD1, C1QTNF3, REG3A, GLOD4, SOX11, FCER1A, TPX2, DDX3Y, FAM162A, POLB, ADAMDEC1, SLA, SPRR1B, KIF1B, SSR3, CD59, INSM1, SELENOF, SPINK4, AGTR1, LEFTY1,
NPTX1, FAR2, VSIG4, SLCO2B1, LGR5, PSMD10, CPA3, ELP5, TSPYL5, CHGA, RNF130, TIMM8B, FKBP1B, TMEM47, ATP6V0E2, DLGAP5, KRT1, RPA3, DCLK1, ITM2A, PSMB3, AKAP7, TSPAN6, HPRT1, QDPR,
C1QBP, TUBB2A, RPN2, CCL14, TM6SF1, VAMP5, ZIC1, CHN2, PRKCB, RARRES2, KRT20, TMEM14B, PGD, ATP5F1C, LOX, HMGB3, CD53, ASNS, CCND2, ME2, DUT, UBE2E3, TUBA1A, SPARCL1, SLC27A2,
CCNB2, PSAT1, GALNT12, ATP5MG, NDUFA7, HEBP2, PCK1, ACOT7, NMU, ATRAID, ARHGAP32, PMEL, THYN1, APIP, RCN2, ZBED1, RHOA, PRDX6, CD300A, EHBP1, SLC1A2, SLC4A4, SRP9, TMEM50B, C1RL,
SMPDL3A, DHRS11, ATP5F1A, HDDC2, CACNB2, CEACAM5, CHCHD2, NDUFB6, DHDDS, RAB27A, TFF3, STK39, POLR2L, F2RL1, MARCKSL1, ACP6, EFEMP1, PARD3, CNR1, KYAT3, MAL, FKBP5, GCG, CXCR4, HACD1

Decreased expression (250):
XIC, SCGB1D2, SCGB2A2, SCGB2A1, KRT7, VNN1, TM9SF3, KRT14, ESR1, AMIGO2, HSPB8, SLPI, MX1, MATN2, IFIT1, ZDHHC6, NOTCH2NLA, ISG15, HSPA1A, IER5, ADCY9, CTBP2, PLXNB2, SLC38A1, SEMA3C,
GPRC5A, ADIRF, NVL, PLK2, STK10, MMP7, TFPI2, MYOF, SFRP4, SFRP1, HERC6, PEG10, POLG2, ARHGAP29, LAMC2, HOXC10, PLAAT3, IFI44L, ABLIM1, SERPINA5, CRABP2, JMJD6, TNFSF10, MAMLD1, DKK1,
TOB1, OSR2, CDKN1A, WWC1, CDH3, KRT23, G0S2, ZC3H12A, IRS1, LGALS3BP, SLC30A1, PBX3, VTCN1, IFIT3, HOXC6, TACSTD2, KRT17, IFI27, KAZN, BTG2, PEG3, ZC3HAV1, NFATC3, GALNT6, CHST15,
GAREM1, CCL20, TNFRSF10B, DEGS1, AGRN, PIP, FIS1, S100A11, AMOTL2, DDX3X, COL16A1, AKAP12, PAPSS2, PELI1, RAB21, CDH1, TES, HMOX1, GADD45A, CYP4B1, C1orf56, DUSP5, IL1R1, WT1, PTK2,
CUX1, LY6E, LTBP2, CASP10, KDM6A, MGLL, STK26, MPPED2, MED13, APOD, PLEKHM1, MYLIP, NOTCH2, CTSD, CRISP3, CNOT4, VAMP8, MLPH, SAMD4A, TFAP2C, INAVA, FBP1, CDC42EP3, PDZK1IP1, TFRC,
ALDH1A3, GOLGA8H, EFHD1, GABRP, DYNC1LI2, AZGP1, SUSD4, GOLGA8A, TRIM8, DHRS2, SYNE1, PDCD4, GPRC5B, LONP2, TNIP1, CRYBG3, ENC1, RRAD, CRYAB, PRG2, RHBDF1, SLC34A2, STK38, NAV2, CYP1B1,
FNDC3B, PFKFB3, NDNF, ID4, PTPRE, BICD1, LYPD1, LUC7L3, RABGGTB, IFI44, OFD1, SULT1C2, OGA, SMAD3, TYMP, HOMER1, TXLNA, BAZ2A, KMT5B, ABCG2, DAPK1, RAP2B, MAOB, SOX4, MSLN,
TNFAIP2, AKAP9, IRF7, RABEP2, TGFA, JUNB, KCNJ16, DUSP7, GATA6, SMS, PDGFC, TOB2, ANXA1, VEGFA, IGF1, CAPN2, ID1, BLNK, OAS2, CDR2L, LCN2, NXF1, OGN, SERTAD2, IGF2BP2,
SNX11, NLGN4X, PTEN, EIF1AX, RASL11B, SYNM, PTN, ADGRG2, STAT6, RFTN1, TEX2, AHNAK, PRRC2C, SQSTM1, APOL1, NAT1, NUDT4, BTG1, TNNI2, BIRC3, MUC16, CARD10, BRD2, SFN, CAV2,
ANXA9, MYRF, ANXA10, ITGA3, ADD3, BTAF1, IRF9, AFF1, IGF1R, H2BC5, RAB29, SCPEP1, CDK5RAP3, CLGN, CCN2, SUSD6, MX2, IGFBP4, WDR26, ZBTB20, LAMP5, RAB11FIP1, PFKM, IPO13, DNAJC2

Gene set: SLAMF7
SLAM family member 7.  (NCBI Entrez Gene Database, 57823)
Link: https://ncbi.nlm.nih.gov/gene/57823
